Organism: Homo sapiens
Source: Enrichr library HDSigDB Human 2021
Set type: gene signatures collected for Huntington's disease research
Resource: https://www.hdinhd.org/

Genes (287):
MAPK8IP1, DHRS4L2, FUNDC1, EXT2, STAG2, TGFB1I1, ITPRIPL2, ITGB1BP1, MKX, RGS2, CREG1, LGALS8, DHRS4, MARVELD3, DHRS4L1, PIEZO1, TLE2, PIP5K1B, SERPINF1, ECHDC2, AXL, ITPRIP, PRDM16, TCEAL5, RNLS,
TSPAN9, SH3BGRL, ANO1, FAM24B, SGPP2, LPP, ATP6AP2, ZXDB, KLHL13, FAM24A, ZC3HAV1, NAAA, CD59, PLD5, ME1, HSD17B10, SOX2-OT, RTL5, IKBIP, BCO1, OCRL, TMSB4X, IQGAP2, MMGT1, FNDC3B,
KLHDC8B, NFIA, MGMT, MTERF1, ACOX2, FAM111A, XIAP, IGFBP3, PTAR1, MT2A, LYPD1, MAMDC2, GSE1, PALLD, IFI27L2, CANX, IRF2BP2, MICA, CEPT1, NAPRT, HTATIP2, HDAC4, MT1X, SRXN1, SLC9A6,
NEDD4, PHF19, GSTT1, CAT, LGALS9C, SPSB2, MACF1, POC1B-GALNT4, METTL21A, AZIN1, MOXD1, ZNF711, NHS, DDIT4L, KCNIP3, SOD2, PDE4D, TM2D2, ACTN1, GCA, L3HYPDH, LGALS9B, LEFTY2, RUNX3, LRRC1,
LIMA1, ARL14EP, GSDMD, TRIOBP, ZXDA, NPNT, FGFRL1, ASS1, FARP1, ZFP36L2, TMT1A, BIRC8, N4BP2, FHL2, AK2, NECAB1, SLC2A10, PEX11G, TMEM123, FRZB, ADAMTSL2, EIF2AK1, CPQ, TMEM43, GABRG3,
ARMCX3, APP, RADX, CD247, LGALS9, GALNT10, SOX8, RTL8C, ITGB1, ASAP1, FZD4, MBIP, TSPYL3, MX2, ABCA13, S100A6, APOBEC3B, CACNB2, FZD5, ARHGAP1, PROK2, TNFRSF1B, TANC1, PSMB8, ZBTB20,
ARMCX5-GPRASP2, GNG11, RUNX2, TAP1, ABCB9, RAB38, WDR44, CALD1, LIPG, COMT, APOBEC3G, COL8A1, RGL1, EPHB1, DDX3X, LHFPL6, MYO16, SLC2A12, CHM, FBXO4, KIAA1217, SP110, MX1, PLOD3, SEMA5A,
MED14, ABAT, CMPK1, TSKU, APOBEC3D, RTL8A, MICB, LAMC1, MAP3K20, IL13RA1, SLCO1C1, EMP1, OSBPL10, APOBEC3F, DIP2B, SPARCL1, BSG, ELK1, STOX1, KAT2B, FAM120A, TSPYL2, PIP5K1C, TICAM1, ARL4C,
ECRG4, MPPED2, TM9SF3, IFI27L1, USP9X, ARHGAP22, WDR1, RPS26, RTL8B, ETS1, HSD17B12, GRIK2, IQGAP1, PLAU, MFAP5, USF1, MTHFS, IFIH1, NFE2L2, ACTN4, FOXG1, OLFML2A, ELOVL2, GLMP, ERMAP,
LARP6, MID1IP1, QPCT, MYH9, GAD1, KDM6A, TP53INP1, PARP10, TXNRD2, PIN4, GPRASP2, IFI27, CORO2B, ZBTB42, IGSF1, PCBP3, OCA2, PDGFC, CHODL, TSPYL5, ANXA7, POFUT1, RHOJ, FOXO1, GALNT4,
MYOF, UBQLN2, PDLIM5, MAGED1, OCIAD2, LMO1, S100A4, THNSL2, BLOC1S1, QSOX1, VAMP5, CDH6, SRPX2, B3GALNT1, BRMS1L, CHST10, CPNE3, APOBEC3H, GRIA3, DNAJC15, SREBF1, SLITRK2, NKX2-1, CTSZ, BST2,
TLE5, COL4A1, HDAC8, RPS26P11, CADM1, TLE6, SERPINH1, ACCS, CTDSP1, RAB11FIP1, PDP1, BMP4

Gene list: Genes Up-Regulated In HD Markers In Differentiated Human GABAergic Neurons GSE77558
Study: GSE77558
